Organism: Rattus norvegicus
Source: Enrichr library DrugMatrix
Set type: genes differentially expressed in rat or human cells and tissues after a compound
Resource: https://ntp.niehs.nih.gov/drugmatrix/

Up-regulated or higher (328):
Ngdn, Lgals3bp, Npc2, Cybc1, Foxa3, Bola3, Popdc2, Nedd8, Nop53, Sgta, Taldo1, Mag, Cox5a, Lrg1, Arpc1b, Rhog, Pklr, Rps11, Faap24, Rps15, Fam89b, S100b, Pcna, Guk1, Ppp4r3a,
Adra1b, Plcb1, Arhgdib, Gdi2, Rps3a, Limd2, Hspa8, Etf1, Khk, Plcl2, Eif4a1, Ppp1cc, Prelid1, Map2k5, Anapc15, Nxt1, Ostf1, Shmt2, Ccr5, Rps10, Map4k2, Psmd3, Pabir1, Smad5, Mrpl17,
Echdc2, Pglyrp1, Psmc4, Kcna2, Cd37, Rnf114, Eif4e2, Trir, Kmo, Atp5f1c, Gsta2, Ibsp, Sae1, Psmb10, Pnp, Srm, Glmp, Slc6a18, Psma6, Vsir, Alox5ap, Bap1, Rpl32, Fcna, Maf1,
Setd1a, Kansl2, Mrps5, Hal, RGD1563521, Hemgn, Ybx1, Srsf5, Psma1, Prg2, Chd3, Rpl10a, Psme1, Kmt2b, Gadd45a, Manbal, Srd5a3, Micos10, Slc7a9, Rpl39, Rpl29, Prpsap2, Samm50, Bsg, Emc6,
Nap1l4, Coa5, Akr1a1, Smox, Abcb6, Eef1b2, Banf1, Ppp1ca, Fermt3, Ppp2r1b, Fech, Rrp7a, Phospho1, Urah, Tnf, Smco4, Hmox1, Bach1, Gorasp1, Prdx1, Atp5pb, Cpeb4, Sars1, Csrp1, Cope,
Trim28, Scn4a, Lsm3, Inhbe, Creg1, Cycs, C18h18orf32, Sert1, Idh3g, Iqgap3, Hp, Lsp1, Nudt21, Pip5k1c, Pnrc2, Msrb1, Tmcc2, Alox15, Gda, Copz1, Atp5mc2, Dnase1l3, Capn15, Nek7, Inpp5f,
Rexo2, Dapk1, Casp9, Slpi, Slc7a7, Dusp2, Ubqln4, Cnot8, Tspan8, Pts, RGD1561181, Lamp1, Dohh, Unc119, Tnfsf12, Srgn, Dynll1, Pgghg, Gtpbp2, Trak2, Stmp1, Prkag1, Ehhadh, Aif1, Atp5f1d,
Abcb10, Usp3, Farsb, Hipk1, C1qb, Padi3, Rpl10, Rapsn, Pfdn1, Polr2i, Slc16a1, Eif2s2, Timm17a, Mbd3, Spc24, Psmb3, Rabl6, Alad, Tmem176a, C1qc, Lamtor1, Ddx1, Pycard, Iah1, Fcnb,
Ppp1r18, Mxd3, Ctdsp1, Ndufb8, Brd2, Cotl1, Cops9, Tfdp1, Nptxr, P4hb, Cyb5a, Mpst, Pkd2, Grn, Ghdc, Sft2d1, Orm1, Sdf2l1, Mgst1, Lsm8, Ypel3, Atp1b3, Lyz2, Raly, Ctss,
Use1, Psmb9, Polr2c, Mrps24, Hopx, Gypc, Adamts1, Degs1, Daam1, Cmpk2, RT1-Da, Tmbim6, Naxe, Slc48a1, Mgat3, Swi5, Nme2, Rps19, Plac8, Vps51, Isca1, Cmtm7, Psmc2, Dmac1, Cd302,
Git2, Sap18, Cd63, Isyna1, Psmd13, Kifc1, Mgat1, Erp29, Ndufs7, Nedd4, Sar1b, Sdhb, Prf1, Tpm4, Rps17, Myo1g, Gar1, Lrba, Eif3g, LOC366772, Pik3cd, Cyb561a3, Fbxl5, Amfr, Acta2,
Vim, Rai14, Rhoc, Fth1, Ctsz, Gstp1, Pcsk7, Arl4a, Prdx2, Manf, Pgls, Galnt2, Thpol1, Capg, Npm1, Selenop, Pecr, Ucp2, Dhrs1, Apoe, Nkg7, Hspa5, C1qa, Acp5, S100a4,
Ifit1, Atp5po, ARD1, Tatdn2, Dek, Gtf2b, Gss, Pom121, Isy1, Fxyd2, Ndufaf8, Psmb7, Or7a38e, Cnn2, Hmga2, Septin2, Bloc1s2, Grm6, Eef1g, Hmgb2, Isca2, Tnip1, Dazap1, Rgr, Arf5,
Vps29, Ldha, Eif2s1

Down-regulated or lower (272):
Actl6a, Acyp1, Afg3l2, Auh, Akt1, Akt2, Alas2, Ankmy2, Ankrd10, Ankrd13c, Anp32e, Anxa1, Ap1s2, Arf4, Arhgap11a, Arl2bp, Arl6ip5, Arl8b, Arrb2, Atg12, Atp2b1, Atp5f1a, Atp5mc3, Atp6ap2, Atp6v1a,
B3GNT1, Baz1b, Bcas2, Bnip3l, Bpgm, Brd7, Btbd1, Bud31, Bzw2, Ca2, Carhsp1, Ccl6, Ccni, Cd2bp2, Cd53, Cd74, Cdc50a, Cdc5l, Cdca4, Cdh1, Cdk1, Cdk11bl1, Cdk19, Cdkn2c, Cdv3l1,
Cert1, Cggbp1, Chchd3, Chmp5, Ciao2b, Cib1, Cic, Cks2, Clk3, Clk4, Clp1, Cltc, Cndp1, Cnot10, Cnp, Commd8, Copb2, Cops4, Cr1l, Cs, Ctbp1, Cxxc5, Ddx54, Dennd5a, Dhx38,
Diaph1, Dnajc9, Dnmt1, Dusp7, Dync1i2, Eif4e, Eif5, Emc10, Eri1, Fam111a, Fam117a, Fam193b, Fbxo11, Fbxo9, Fen1, Fgl2, Flna, Fmnl3, Fundc1, Gbe1, Glod5, Glul, Gmfg, Gpbp1, Gripap1,
Gusb, H1f0, Haus4, HIAT1, Hk1, Hmgn1, Hmgn3, Hnrnpk, Hnrnpm, Imp4, Ip6k1, Itpa, Kdelr2, Kel, Klc1, Kmt2c, Krcc1, Lcp2, Lig4, LOC120102456, LOC685548, LOC690109, Lsm14a, Lsm5, Lyl1,
Lypla2, Macroh2a1, Marchf6, Memo1, Mier1, Minpp1, Mki67, Mknk1, Mkrn1, Mphosph8, Mrfap1, Msl1, Msl2, Mta2, Mthfd2, Ncapd2, Ndufa3, Ndufa5, Nek9, Nfe2, Cbfb, Notch2, Nup107, Nup210, Nup93,
Pacc1, Pacsin2, Pan3, Park7, Pcbp1, Phb2, Pip5k1b, Pnrc1, Ppp1cb, Prc1, Prpf39, Prph, Prps1, Psmd2, Ptcd3, Ptpn11, Ptpn6, Pum3, Racgap1, Ranbp9, Rassf5, Rbbp6, Rbbp7, Rbis, Rbm10,
Rbm25, Rbm39, Rbm8a, Rere, Rfc1, RGD1564906, Rnpc3, Rnps1, Rpl12, Rpl23, Rpl6, Rpp14, Rps20, Rps6, Rps8, Rpsa, Rreb1, Rrm1, Rsad2, Runx1, Sdcbp, Selenof, Serbp1, Sf3b2, Sfpq,
Skap2, Slc30a9, Slc40a1, Smap2, Snrpel1, Snx2, Snx3, Snx5, Son, Sparc, Spop, Srsf11, Ss18, Ssx2ip, Stard7, Stk10, Stk38, Stmn1, Stradb, Stt3b, Syvn1, Tada1, Tagln2, Tardbp, Tceal8,
Tcp1, Tcp11l2, Tfrc, Tmed9, Tmem11, Tmem183a, Tnfsf13, Tomm22, Top1, Topbp1, Tpm2, Tpt1, Trappc13, Trim5, Tsc22d4, Tsen34, Tspan3, Ttyh3, Tuba1b, Tubb4b, Tubb5, Txn1, Txnip, Tyrobp, Uba2,
Ube2b, Ube2j2, Ubl3, Uhrf2, Urod, Usp33, Vdac2, Vdac3, Vps72, Wbp2, Wdr1, Wdr13, Xpo1, Xpo7, Ybx3, Ywhah, Zc3h15-ps3, Zfand6, Zfc3h1, Zfp36l1, Zfp36l2, Zfp644

Set: Penicillamine-100 mg/kg in Water-Rat-Bone marrow-3d
